# betazole

Organism: Homo sapiens
Source: DSigDB
Evidence: expression signature from Connectivity Map microarrays

Down in HL60 cells (6):
- TAF4B (TATA-box binding protein associated factor 4b)
- PSMB2 (proteasome 20S subunit beta 2)
- SRRD (SRR1 domain containing)
- HMBS (hydroxymethylbilane synthase)
- CCDC86 (coiled-coil domain containing 86)
- CBS (cystathionine beta-synthase)

Up in HL60 cells (19):
- SDC2 (syndecan 2)
- KYNU (kynureninase)
- IGFLR1 (IGF like family receptor 1)
- THBS1 (thrombospondin 1)
- SCAPER (S-phase cyclin A associated protein in the ER)
- CD86 (CD86 molecule)
- SEL1L3 (SEL1L family member 3)
- CD58 (CD58 molecule)
- AXL (AXL receptor tyrosine kinase)
- GPR183 (G protein-coupled receptor 183)
- SH2D2A (SH2 domain containing 2A)
- PPP1R16B (protein phosphatase 1 regulatory subunit 16B)
- BEX1 (brain expressed X-linked 1)
- HLA-DRA (major histocompatibility complex, class II, DR alpha)
- FTH1 (ferritin heavy chain 1)
- CD38 (CD38 molecule)
- PDE4B (phosphodiesterase 4B)
- NR4A3 (nuclear receptor subfamily 4 group A member 3)
- ABCA1 (ATP binding cassette subfamily A member 1)
